Organism: Homo sapiens
Source: Harmonizome dataset CM4AI KOLF21J CRISPRi Gene Perturbation Atlas
Set type: gene perturbation
Association: gene-gene perturbation associations by differential expression of gene A following perturbation of gene B
Measurement: gene expression by RNA-seq

Increased expression (226):
WEE2, UGT1A9, SLC35G5, SSTR1, SOX18, SIRPB2, PAX8, HSD3B7, RSPO1, SSTR5, MAGEA2, IGFL2, KNG1, TPBGL, GPR75, COX4I1, FAM187B, SPOCK2, DNAJC5G, SLC6A2, GPR52, LIPH, ASPA, MFAP4, C19orf67,
TRPC5OS, THSD1, STEAP4, DDX53, PODN, EYA4, R3HDML, CD34, IRX5, TMCO5A, GMNC, MTAP, GPR26, VRK3, RFPL3, H2BC7, TRPV5, SFTPB, TPSD1, ZNF556, C9orf152, SPINT4, TANC1, LOC124909439, KRT83,
SPRR2F, FMO2, C9orf43, PDF, TBC1D3L, GPR37L1, GCSAM, HTR3C, HTRA4, LTB4R2, ST6GALNAC1, TEKTL1, ERLN, TEX53, SMIM42, ZNF593OS, MESD, IRAG2, SELE, OTOS, ABCA8, GATA1, GATA2, GZMM, C10orf67,
IDO2, OLAH, OR8D4, TEX101, C5orf52, CAPN14, ATP13A5, SLC45A2, MIA, APOBEC4, ASIC3, GDF6, HAL, PGA5, GTSF1, UTS2, S100G, PCBP2, CFAP45, TBX21, P2RX3, CAMK2A, KLF1, SCNN1B, TP63,
HSPA1L, CYSLTR1, BCL2A1, PRSS37, MTHFD2, DQX1, OR5B2, OR8B3, EXTL1, RGSL1, OR13J1, DCD, CSF1R, FAM163A, GLT1D1, SERINC4, SEC14L3, EGR2, IL1A, ISL1, LMOD3, PCDHGA7, TEX11, C2CD4A, ASTL,
TBX1, UTS2R, DRD3, CGB7, CLEC4G, SLCO2B1, CRYBA1, TREH, ZNF132, KCNK3, ADRA1B, KCNA5, TMPRSS13, PCDHAC2, ERVV-2, KRT39, SPNS3, CXorf49C, TGM1, CCDC166, TGM7, SDSL, RBM8A, SLC36A2, GPR17,
SERPINB2, APOL3, ANKRD33, PMP2, C9orf50, PCDHGB5, C9orf57, POU3F3, CMPK2, ORM2, MSMP, SLA, FNDC9, MAGEB17, NDN, ZNF836, KCTD2, TOE1, BUD31, LOC124902694, MRPL16, ZSCAN12, PSMB4, CAPG, NEK8,
KIF5B, RPS8, ECI2, THOC6, LCN2, CPED1, PARP8, PPP1R7, GTPBP6, RAB2A, ARTN, SLC25A44, RPS28, PIGL, PCDHA10, C21orf58, RIIAD1, UBE2I, RPL30, TRA2B, PPP4R1, MARK2, GGA3, DCAF13, PLXNA2,
RAC1, TMEM248, HNRNPH3, TARBP2, MDFIC, PRMT1, PYCR1, OST4, DCP2, COX7C, CCDC74B, R3HDM4, BANF1, RAB34, RBCK1, JUP, PSMB9, TTC39A, DTYMK, CPT1A, RBM26, ZNF329, EDC3, PCSK9, VPS50,
HSPA12A

Decreased expression (92):
LRTM3 IL4I1 SEZ6 OR2B6 RSPO3 SLC23A3 TRIM72 ATF4 TDRD6 TMEM219 PRSS36 C1orf115 SLC22A9 KLHL35 MTNR1A GVQW3 H3C10 BRME1 DEPP1 PPP4R3B UNC93A FIMP1 TMEM179 RUNX3 CIDEB
FCGR2A C1orf87 TECTA ICAM5 PRR15L PCDHA11 NLRP14 MBOAT4 PRKG1 GPRC6A ADAM19 PLA2G5 GTF2A1L GRIN1 TIGD3 BCL6B MGAT5 BTBD10 ABHD14B CYP2U1 ENTREP1 ZNF555 DNAH17 GNAI2 CAMK1G
TPMT KRABD4 POLR3G C12orf75 CNNM1 ARHGAP27 SPP1 KEL HMCN2 PPP2CB RABL2A FARS2 ARL6IP1 CCDC125 FBXO6 EPHX3 XYLT2 TFAM COMMD9 RPTOR GABRE FANCI SLC5A5 LRRC37A L3MBTL3
MARCHF11 C1orf216 ABCC2 ANKRD17 CDCA8 ACP3 MYORG TCEANC LRRC66 AZIN2 LSMEM2 MYOM1 EIF2S2 WDR35 SLC16A4 ATP2B1 SMAD2

Gene set: PIM3
Pim-3 proto-oncogene, serine/threonine kinase. The protein encoded by this gene belongs to the Ser/Thr protein kinase family, and PIM subfamily. This gene is overexpressed in hematological and epithelial tumors and is associated with MYC coexpression. It plays a role in the regulation of signal transduction cascades, contributing to both cell proliferation and survival, and provides a selective advantage in tumorigenesis. [provided by RefSeq, Jun 2012] (NCBI Entrez Gene Database, 415116)
